Organism: Homo sapiens
Source: Enrichr library LINCS L1000 Chem Pert
Set type: genes differentially expressed after treatment with a drug or compound
Resource: https://clue.io/

Up-regulated or higher (73):
- TMEM100 (transmembrane protein 100)
- SELENOP (selenoprotein P)
- MVP (major vault protein)
- CFB (complement factor B)
- CYP4B1 (cytochrome P450 family 4 subfamily B member 1)
- H2BC5 (H2B clustered histone 5)
- ANPEP (alanyl aminopeptidase, membrane)
- SELENBP1 (selenium binding protein 1)
- TPD52L1 (TPD52 like 1)
- BLVRB (biliverdin reductase B)
- AKR1C2 (aldo-keto reductase family 1 member C2)
- APOC1 (apolipoprotein C1)
- IDS (iduronate 2-sulfatase)
- AKR1C1 (aldo-keto reductase family 1 member C1)
- SULT1A1 (sulfotransferase family 1A member 1)
- SLC44A4 (solute carrier family 44 member 4)
- RPS4Y1 (ribosomal protein S4 Y-linked 1)
- DUSP22 (dual specificity phosphatase 22)
- ACAA1 (acetyl-CoA acyltransferase 1)
- PCTP (phosphatidylcholine transfer protein)
- RARRES2 (retinoic acid receptor responder 2)
- SEL1L3 (SEL1L family member 3)
- HMOX1 (heme oxygenase 1)
- ZNF91 (zinc finger protein 91)
- ACADVL (acyl-CoA dehydrogenase very long chain)
- H1-2 (H1.2 linker histone, cluster member)
- CXCL8 (C-X-C motif chemokine ligand 8)
- BHLHE41 (basic helix-loop-helix family member e41)
- REG3A (regenerating family member 3 alpha)
- STUB1 (STIP1 homology and U-box containing protein 1)
- PGGHG (protein-glucosylgalactosylhydroxylysine glucosidase)
- ELF3 (E74 like ETS transcription factor 3)
- H2AC6 (H2A clustered histone 6)
- FOLR1 (folate receptor alpha)
- C2CD2 (C2 calcium dependent domain containing 2)
- ATP2B1 (ATPase plasma membrane Ca2+ transporting 1)
- KDM5A (lysine demethylase 5A)
- ADIRF (adipogenesis regulatory factor)
- AKR1C3 (aldo-keto reductase family 1 member C3)
- SERPINE2 (serpin family E member 2)
- PDZK1IP1 (PDZK1 interacting protein 1)
- GATA6 (GATA binding protein 6)
- ERBB3 (erb-b2 receptor tyrosine kinase 3)
- DMBT1 (deleted in malignant brain tumors 1)
- CD52 (CD52 molecule)
- TNFSF10 (TNF superfamily member 10)
- PPBP (pro-platelet basic protein)
- KDM5D (lysine demethylase 5D)
- AGR2 (anterior gradient 2, protein disulphide isomerase family member)
- LCN2 (lipocalin 2)
- RASSF2 (Ras association domain family member 2)
- LPAR6 (lysophosphatidic acid receptor 6)
- SLC1A1 (solute carrier family 1 member 1)
- TSC22D3 (TSC22 domain family member 3)
- PYCARD (PYD and CARD domain containing)
- BST2 (bone marrow stromal cell antigen 2)
- TM4SF1 (transmembrane 4 L six family member 1)
- BBX (BBX high mobility group box domain containing)
- OSBPL10 (oxysterol binding protein like 10)
- SERF2 (small EDRK-rich factor 2)
- PON2 (paraoxonase 2)
- VAV3 (vav guanine nucleotide exchange factor 3)
- RARRES1 (retinoic acid receptor responder 1)
- MXI1 (MAX interactor 1, dimerization protein)
- OBSL1 (obscurin like cytoskeletal adaptor 1)
- TXNIP (thioredoxin interacting protein)
- GRB10 (growth factor receptor bound protein 10)
- LXN (latexin)
- SPON1 (spondin 1)
- REG1A (regenerating family member 1 alpha)
- SST (somatostatin)
- KRT19 (keratin 19)
- IFI27 (interferon alpha inducible protein 27)

Down-regulated or lower (168):
GADD45A, EZH2, CDCA4, CDC25B, HJURP, MCM10, CENPF, STIL, TPX2, APOBEC3B, CIT, NCAPH, CKAP2, STMN1, PBK, ZWINT, CDC45, PSIP1, UBE2C, NUSAP1, TLCD3A, CDC6, CDC25A, NCAPG2, CDC20,
LMNB1, CENPM, AURKA, TACC3, AURKB, TMPO, SPC25, TRIP13, CCNF, SHCBP1, RFC5, KIF4A, ASF1B, DKK1, DLGAP5, PLK4, KIF18B, CDCA8, H4C3, PRC1, CDKN2C, TYMS, TTK, RFC3, TMSB15A,
TUBB3, MMP9, ASPM, KIF15, MAD2L1, TOP2A, TROAP, SMC2, MSH2, ADCY1, PKMYT1, CENPA, FEN1, NSD2, CSRP2, SPDL1, E2F8, RRM2, NDC80, MCM4, DHFR, GGH, IGF2BP3, MICB, MYBPC1,
MCM2, BIRC5, PCNA, TRMT5, NTRK2, ANP32E, CDKN1B, ESPL1, CDKN3, HELLS, MCM6, CTNNAL1, MYOF, CCNA2, DEK, RAD51, SAP30, CDCA3, SEPTIN11, RNASEH2A, PLP2, RRM1, NEIL3, PCLAF, KIF18A,
LMNB2, DTL, OIP5, ATAD2, CDKN1A, LBR, PTTG1, HMGB2, BMAL2, PRIM1, KIFC1, NCAPD2, GMNN, HMMR, AREG, CDK1, EXO1, ACAT2, YKT6, GTSE1, VRK1, CKS1B, CENPN, KIF11, CA2,
CEP55, BUB1, GINS2, MCM3, PLK1, MYBL2, POLE2, FANCI, CCNB2, NEK2, MYBL1, DPYSL2, CDK2, SPAG5, NCAPG, H2AZ2, RACGAP1, CENPE, RAD51AP1, CCNE2, RANBP1, FBXO5, BUB3, MCM7, H2AX,
SMC4, CHEK1, KIF20A, KIF14, USP1, GINS1, CENPU, TK1, CDT1, KIF23, ECT2, FOXM1, DSCC1, SPARC, DNAJC9, MELK, MKI67, DBF4

Gene set: LJP006 BT20 24H-palbociclib-10
